Organism: Homo sapiens
Source: Enrichr library RNAseq Automatic GEO Signatures Human
Set type: genes differentially expressed between conditions of a GEO RNA-seq study

Up-regulated or higher (250):
OBI1, RLIM, WWC3, AKAP17A, CASK, PIM2, GAL, CCDC86, BASP1, MED27, NDUFAF8, SURF6, SUV39H1, SCML2, ZNF41, AIF1L, LETM1, ENTR1, ADM, LMO7, TAF1, OTX2, ABCB7, ACE2, PGAM5,
EN2, CHIC1, POLR3K, TOMM40, ENPP2, FUBP3, MSX2, SSNA1, SCML1, FTSJ1, RALGDS, OTUD5, DOLPP1, NDUFB11, PRDX4, SMS, RNH1, SH3GLB2, EIF1AX, RPGR, DYRK2, ELK1, LAS1L, COX7B, VCF2,
APEX2, TRO, MID1IP1, GNA11, KLF12, DOHH, RABEPK, DUSP5, DYNLT3, MED22, RPS6KA4, DIS3, ABL1, PLEKHJ1, APOOL, DIPK1B, MRPL41, SEC16A, PDHA1, SNX12, DOLK, AGPAT2, TFE3, SAPCD2, LRRC8A,
CLCN5, EFNB1, TATDN2P2, PAXX, RAB1B, TUBB4B, SNAPC4, NSMF, CAMSAP1, ACOT9, ID3, GDF6, ACAT2, TTF1, C8orf33, PRPS2, COMMD6, EBP, PITX1, UPRT, PCDH9, GNL3L, PHLPP2, ATRX, GLRX5,
UBAC1, ACTR1A, CUTC, PNO1, NUP214, CCDC85B, NDOR1, NCS1, DPH7, SNRNP25, SETX, PHPT1, HABP4, TAF9B, TBC1D4, RABL6, C9orf78, BARX2, POMT1, FANCB, NACC2, CLN5, FAM89B, GPR107, MZT1,
PRRC2B, MRPS2, ZNF511, NUP188, GOT2, SHROOM2, AAMP, ZNF81, SLC35A2, ARAF, TBX2, TIMM10B, ZMYND19, EHMT1, ID1, NUDT11, MAGT1, TIMM23, GK, CYP1B1, UTP20, UCHL3, ANAPC2, MFSD12, ZNF37A,
PTPA, ARHGAP20, RP2, CCNJ, CYP4X1, SURF2, PBDC1, PIGA, YIPF6, TMEM250, PRRG1, PNKD, WDR5, POU4F1, JADE3, NACC1, PQBP1, TOR1B, FNBP1, ASB6, ZNF121, IMPDH1, TUBBP5, KLF5, QSOX2,
PHKA1, LYAR, TAB3, PGK1, CA5BP1, PGR, BCL2L11, NTMT1, SHB, NOL12, UBQLN2, GPKOW, KCTD12, FKBP4, PIBF1, HSD17B10, MAGED1, EXOSC2, TRAF2, RAPGEF1, FBXW5, BRWD3, HCCS, PHF8, WNK3,
PRKX, MID1, EDF1, RXRA, GTF3C5, FOXF2, RPS6KA3, BORA, TOR1A, KLHL15, FBXL3, NUBP1, TPRN, PMPCA, ANAPC15, CTSC, ATP6AP2, MIGA2, TRMT61A, SOD2, MSL3, POLR2F, CCDC22, ANKRD52, DDX31,
UCK1, ZC3H12B, REXO4, SLC6A6, PDZD11, GTF3C4, POLA1, FAM156A, ATP7A, NELFB, MSN, CLCN4, MYCBP2, NONO, TPM3P9, SH3GL1, MBTPS2, DNLZ, GATA2, SURF4, AMER1, HUWE1, TSR2, MAFB, UXT

Down-regulated or lower (250):
AARS1, AC007325.4, ADCY6, ADM2, ALDH1L2, ALKAL1, ANK2, ANKRD46, APOC1, ARHGEF2, ARID3B, ARL6IP6, ARPIN, ASL, ASNS, ATF4, ATF6B, ATP2B4, ATP6V1G2, BRSK1, BTN2A2, CARS1, CBS, CBX5, CCHCR1,
CCNB1IP1, CDK5RAP3, CELSR3, CEP57, CIRBP, CIT, CKMT1A, CKMT1B, CLASP2, CNIH4, CNTN1, COG4, COPA, CORO7-PAM16, COXFA4L2, CPT1A, CPT1C, CREB3L2, CREB3L4, CRYL1, CSPG4, CTC1, CTH, CTSZ, DCTN1,
DDIT4, DHTKD1, DLG4, DLL1, DNMT3B, DOCK1, DTX3, ECH1, EEF1A1, EEF1A1P6, EIF4A2, EIF4EBP1, EME1, EML2, EML3, EXTL2, FANCD2, FBXO41, FOXB1, FREM2, FTH1, GALNT16, GARS1, GGT7, GH1,
GOLGA2P5, GPT2, GRHPR, GSDME, GSS, GTF2H3, HAPLN3, HDAC5, HFM1, HHIP, HLA-A, HLA-DPA1, HMGB2, HMGCL, HOOK2, IAH1, IARS1, IGDCC3, INHBE, INTS3, IQGAP3, KCNT2, KIAA0319L, KIAA0408, KIF15,
KLHL12, KLHL41, KYAT3, LETMD1, LIG1, LOC102724560, LONP1, LOXL3, LRRC20, LSR, LZTS2, MAPK3, MARS1, MBNL2, MECR, MELTF, MIA2, MMS19, MOCOS, MR1, MRAS, MTHFD2, MXRA8, MYADM, MYO5C,
N4BP2L2, NBEAL1, NBEAL2, NCSTN, NFATC4, NIBAN1, NIPSNAP1, NISCH, NIT1, NLGN2, NOP53, NRM, NUMA1, NUPR1, OBSCN, OGDHL, P3H1, PABPC1, PABPC1L, PCK2, PCYOX1L, PEX1, PEX11B, PFKFB4, PHGDH,
PHLDB2, PIH1D1, PLD2, PLEKHG4, PMVK, PPCS, PRAME, PSAT1, PSIP1, PTK7, PTPRA, R3HDM2, RAB13, RAPGEF3, RASIP1, REEP2, RENBP, RHNO1, RHOT1, RIMBP3B, RIMS3, RIOK3, RND2, RNPEP, RP11-504P24.3,
RP11-96C23.11, RPL12, RPL4, RPLP0, RPS12, RPS27, RPS8, RUSF1, SALL2, SARS1, SCRN1, SDC1, SELENBP1, SERPINF1, SERPING1, SGSM2, SH3BP2, SHMT2, SIDT2, SLC1A4, SLC44A2, SLC6A9, SLC7A11, SMARCC2, SNX33,
SPECC1L-ADORA2A, ST3GAL3, STC2, SUCLG2, SUMF2, SUN1, SV2A, TCEAL3, THOC5, TIMP3, TK1, TMEM101, TMEM128, TMEM219, TMTC4, TNKS, TNNT1, TOM1L1, TOP3A, TP53, TRNAU1AP, TSHZ3, TTC17, TTC19, UCP2,
UFL1, ULBP1, UNC45A, UROD, VPS36, VPS45, WARS1, WDR17, WDR54, WDR90, XBP1, XRCC1, YARS1, ZBED3, ZBED6, ZBTB8A, ZGRF1, ZNF22, ZNF280D, ZNF362, ZNF385C, ZNF516, ZNF532, ZNF589, ZNF691

Gene set: Biological Chronic Mistranslation Mammalian GSE115153 1
Study: GSE115153
